# CCT241533

Organism: Homo sapiens
Source: Harmonizome dataset DeepCoverMOA Drug Mechanisms of Action
Set type: drug perturbation
Association: gene-small molecule associations by differential expression of gene following small molecule perturbation
Measurement: protein expression by mass spectrometry

High expression (100):
ZNF675, CLK1, CDC14A, CAMK1D, CLK4, BAHCC1, HMCES, SSNA1, CLK3, DUSP4, CHKB, CDC37, DNAAF2, NAA80, PARP8, RIPK4, MIEF2, ASB7, CUL7, TP73, SKIL, NT5E, FBXL6, SBNO2, CR2,
B3GNT3, ATP6V1F, C1QTNF3, ADAR, ISG20, HIVEP1, TRIM23, MARK4, CLK2, PLEKHN1, SGSH, ZNHIT6, PLAUR, TMED3, PLEK2, DLG5, ZDHHC23, TTC27, SLC30A3, TGFB1, PCMTD2, COL14A1, SELENOO, TNS4, POLK,
ADARB1, CCN3, ORC1, COASY, ICAM5, OASL, TTC14, FICD, ZBED1, ELL3, GBA2, FTH1, ATP6V0D1, NRP1, PPP1R35, ADAT3, MTRR, RABAC1, PITPNM1, SLC26A6, NCKIPSD, TSPAN4, STK35, RWDD1, MAGEA2,
MYL9, COQ10B, AHR, GCH1, ENTPD2, PITPNM2, ZNF317, SEPTIN7, CCNE2, NAIF1, TXNRD3, CCND3, TEDC1, LIMK2, RIOK2, CENPE, LARGE2, KBTBD8, CEP83, CDKN1A, RAET1G, JUNB, KLHDC10, JOSD1, OTUD5

Low expression (99):
- PER2 (period circadian regulator 2)
- F13A1 (coagulation factor XIII A chain)
- PCSK9 (proprotein convertase subtilisin/kexin type 9)
- PIP (prolactin induced protein)
- RGN (regucalcin)
- F3 (coagulation factor III, tissue factor)
- STMN1 (stathmin 1)
- ADM (adrenomedullin)
- TMEM59 (transmembrane protein 59)
- KITLG (KIT ligand)
- STMN2 (stathmin 2)
- IKBKG (inhibitor of nuclear factor kappa B kinase regulatory subunit gamma)
- PSAP (prosaposin)
- SLC29A2 (solute carrier family 29 member 2)
- FDFT1 (farnesyl-diphosphate farnesyltransferase 1)
- FHIT (fragile histidine triad diadenosine triphosphatase)
- MT1E (metallothionein 1E)
- IVNS1ABP (influenza virus NS1A binding protein)
- MED8 (mediator complex subunit 8)
- HPCAL4 (hippocalcin like 4)
- CPA4 (carboxypeptidase A4)
- PSME1 (proteasome activator subunit 1)
- GJB3 (gap junction protein beta 3)
- NOS1AP (nitric oxide synthase 1 adaptor protein)
- CARHSP1 (calcium regulated heat stable protein 1)
- DLG1 (discs large MAGUK scaffold protein 1)
- NEBL (nebulette)
- ADGRF1 (adhesion G protein-coupled receptor F1)
- WNT16 (Wnt family member 16)
- RNASET2 (ribonuclease T2)
- TPM4 (tropomyosin 4)
- FRY (FRY microtubule binding protein)
- MDM4 (MDM4 regulator of p53)
- SLC38A2 (solute carrier family 38 member 2)
- SYT1 (synaptotagmin 1)
- BCAM (basal cell adhesion molecule (Lutheran blood group))
- CD2BP2 (CD2 cytoplasmic tail binding protein 2)
- MT1L (metallothionein 1L (pseudogene))
- CELSR1 (cadherin EGF LAG seven-pass G-type receptor 1)
- HPCAL1 (hippocalcin like 1)
- HECW2 (HECT, C2 and WW domain containing E3 ubiquitin protein ligase 2)
- SQLE (squalene epoxidase)
- TPCN1 (two pore segment channel 1)
- CENPH (centromere protein H)
- HMGCR (3-hydroxy-3-methylglutaryl-CoA reductase)
- LTBP3 (latent transforming growth factor beta binding protein 3)
- TPM1 (tropomyosin 1)
- COL12A1 (collagen type XII alpha 1 chain)
- SERPINE1 (serpin family E member 1)
- CEMIP (cell migration inducing hyaluronidase 1)
- SH2D5 (SH2 domain containing 5)
- CDA (cytidine deaminase)
- PDRG1 (p53 and DNA damage regulated 1)
- SERINC5 (serine incorporator 5)
- SUSD2 (sushi domain containing 2)
- PWWP3A (PWWP domain containing 3A, DNA repair factor)
- DDAH2 (DDAH family member 2, ADMA-independent)
- LDLR (low density lipoprotein receptor)
- NR1D1 (nuclear receptor subfamily 1 group D member 1)
- PPP1R2 (protein phosphatase 1 regulatory inhibitor subunit 2)
- TANK (TRAF family member associated NFKB activator)
- TSPAN15 (tetraspanin 15)
- JPT1 (Jupiter microtubule associated homolog 1)
- RCN1 (reticulocalbin 1)
- HDGF (heparin binding growth factor)
- COBL (cordon-bleu WH2 repeat protein)
- MRPL33 (mitochondrial ribosomal protein L33)
- SRGAP3 (SLIT-ROBO Rho GTPase activating protein 3)
- SLC38A9 (solute carrier family 38 member 9)
- SCD (stearoyl-CoA desaturase)
- PLEC (plectin)
- NFATC2IP (nuclear factor of activated T cells 2 interacting protein)
- PNPO (pyridoxamine 5'-phosphate oxidase)
- SOD1 (superoxide dismutase 1)
- ALG3 (ALG3 alpha-1,3- mannosyltransferase)
- SPIRE2 (spire type actin nucleation factor 2)
- SS18L1 (SS18L1 subunit of BAF chromatin remodeling complex)
- INPP5J (inositol polyphosphate-5-phosphatase J)
- KHSRP (KH-type splicing regulatory protein)
- DONSON (DNA replication fork stabilization factor DONSON)
- TMEM14C (transmembrane protein 14C)
- MTCL1 (microtubule crosslinking factor 1)
- PAH (phenylalanine hydroxylase)
- GCAT (glycine C-acetyltransferase)
- LPP (LIM domain containing preferred translocation partner in lipoma)
- FLNA (filamin A)
- GLG1 (golgi glycoprotein 1)
- GEM (GTP binding protein overexpressed in skeletal muscle)
- HBA1 (hemoglobin subunit alpha 1)
- BOK (BCL2 family apoptosis regulator BOK)
- PRKCSH (PRKCSH beta subunit of glucosidase II)
- UQCRB (ubiquinol-cytochrome c reductase binding protein)
- CLU (clusterin)
- CD109 (CD109 molecule)
- LZIC (leucine zipper and CTNNBIP1 domain containing)
- FGB (fibrinogen beta chain)
- HOXB8 (homeobox B8)
- PEG10 (paternally expressed 10)
- ACY1 (aminoacylase 1)

Link: https://pubchem.ncbi.nlm.nih.gov/compound/135564841
